# GPR153 knockdown 96h HCC515

Organism: Homo sapiens
Source: Enrichr library L1000 Kinase and GPCR Perturbations
Set type: genes differentially expressed after knockdown, knockout, mutation or overexpression of the named gene
Resource: https://clue.io/

Up-regulated or higher (300):
AAK1 AAMDC AARSD1 ABCA4 ABCC8 ACADSB ACTG1 ACVRL1 ADCY1 ADH1A AFF4 AGPAT3 ANKFY1 AP5Z1 APBB3 ARF1 ARHGAP1 ARHGAP33 ARID1A ARID5B ARNT ATF7 AVPR1B BARX1 BCL2
BEGAIN BMP8A BRME1 BTF3 C10orf95 C14ORF56 CA5A CADM3 CAMK2B CASP1 CCIN CCKAR CCNP CDH13 CDX1 CEBPD CELF3 CEP152 CERK CGGBP1 CHRND CLDN14 CLPS COX10 COX7A1
CPEB1 CRCP CREBZF CRHR1 CRP CRYM CSNK1G2 CSRP1 CST8 CTIF DAB1 DCLK2 DEF6 DENND2A DGKQ DHX29 DIPK2B DKFZP434A062 DNAH2 DNAH9 DOCK6 DRD2 DSP DUSP13B EDN2
EGLN3 EIF2AK1 EIF2B4 ELL EML2 EPHB3 EPOR FAM174B FAM182B FBXW11 FH FLJ20712 FN3K FOSB FOXB1 FOXD3 FOXL1 FUT2 GABRG2 GAL3ST4 GDNF GEMIN7 GJC2 GLI2 GNAL
GNB5 GPR12 GPR161 GPT GREB1L GRIN2A GRIN2C GTF3C4 GVINP1 HIC2 HLA-G HNF4A HS6ST1 IKZF1 IKZF4 IL18BP IL5RA ILF3 IREB2 ITFG2 ITGA9 JAK3 KANSL3 KCNC3 KCND1
KCNK13 KIAA0509 KIR2DL2 KIR2DS5 KLF17P1 KREMEN2 KRT38 KRTAP5-8 KRTAP5-9 LINC00328 LINC03124 LMTK2 LOC100130741 LOC100131532 LOC100287590 LOC220077 LPCAT4 LRRN2 LUZP2 LYN LZTS1 MAP2K7 MAPK11 MAPK8IP1 MATN1
MBD2 MCTP2 MECOM MGAT3 MGAT5 MIP MRM2 MRPS14 MTNAP1 MUC3B MUSK MYEF2 MYO15A NCOA2 NEURL1 NEUROG1 NFE2L2 NKX2-5 NOVA2 NPHS2 NR2F6 NRDE2 NRIP2 NRP2 NUDT7
OSBPL7 PDAP1 PDGFRB PDK2 PECAM1 PER2 PGP PHKA2 PHLDB1 PKNOX2 PLCB3 PLCH1 PLEKHJ1 PLXDC1 PML PNRC1 POLR2E POLRMT POTEKP PPARA PPARG PPIL2 PRICKLE3 PRX PSD4
PTPN21 PTPN9 PVT1 RAB30 RAB40AL RAD50 RARG RAX RBBP9 RBM12B RELA RFC2 RFC5 RFPL2 RIN3 RLBP1 RNASET2 RNF170 RNF185 RNPS1 RPL10L RPL39L RPLP0 RPS2P45 RRAS
RRP12 RXFP3 SBNO2 SCN2B SERPINA10 SHH SIGMAR1 SIK3 SIX5 SLC12A4 SLC15A1 SLC1A4 SLC1A5 SLC25A10 SLC25A40 SLC28A3 SLC39A9 SLC3A2 SLC8B1 SPACA1 SPI1 SPPL2B SPTBN5 SPTLC2 SRD5A1
SSTR1 STK10 STUM SULT4A1 SYF2 TAC3 TBC1D29P TBX5 TCEAL2 TCP10L TECR TEF TFAP2B TGFB1 THBS2 THRB TNFRSF13B TNFRSF1B TNR TP53 TP53I11 TRAPPC14 TRMT61A TSC2 TTC22
TUBB1 UBE2G2 UBE2L6 UNC5B UNKL USP13 USP7 USP9X VTN WIZ WNT6 ZC3H14 ZDHHC3 ZFAND3 ZIC4 ZMAT5 ZNF174 ZNF197 ZNF221 ZNF257 ZNF280B ZNF391 ZNF512B ZNF710 ZSWIM1

Down-regulated or lower (300):
AATF ABCC10 ABCG5 ACAT1 ACOX3 ACTR3 ADGRG6 AGO3 ALOX12 ANAPC13 ANKRD26 ARCN1 ARHGEF12 ARHGEF6 ARK2N ARL1 ATF7IP ATG13 ATP12A ATP5MG ATXN3 AVPR1A AZU1 B3GNT2 B4GALT5
BCL2L13 BECN1 BMP2K BNIP1 BORA BPHL BTBD7 BTK BUB1B C10orf88 C1orf50 CAD CCDC106 CCDC25 CCDC68 CCDC93 CCR8 CD6 CDK6 CDK9 CDKN2D CEBPB CENPC CEP135 CERS4
CFAP70 CHMP5 CMA1 COA3 COASY COMMD4 COX7A2 CRNKL1 CRYZ CSTA CTBP1 CTLA4 CXCL5 DBNDD1 DDAH1 DDX47 DENND1B DENND6B DGAT1 DHX58 DKFZP586I1420 DNAJB14 DNAJC8 DNTTIP2 DOP1A
DPH2 EDEM2 EED EIF5B ELF2 EMILIN2 EPAS1 ERCC3 ERP29 EXO5 EXOC1 EXTL1 FABP2 FANCL FBXO22 FBXO5 FBXO9 FCHSD2 FHL2 FNTA GALNT6 GCC2 GCHFR GCKR GDF15
GGPS1 GNAI3 GNS GPAA1 GPR137B GPR63 GPR87 GRN GRPEL1 GSTCD GTF2A2 GTF2H1 GTF2H2B HMGCR HOXA5 IGF2BP3 IL7 INE1 INPP5B INTS7 IPPK IRAK4 IVD KBTBD4 KDM4A
KDM7A KHDC4 KIAA0408 KIF23 KLHDC2 KLHDC4 KLHL18 KNTC1 KRT18 KRT37 KRT7 LAPTM5 LEFTY2 LMAN2 LMO4 LOC100129361 LOC441601 LRP10 LRRC1 LRRFIP2 LTBP2 LZTS3 MAB21L4 MAK16 MAP3K4
MAPK13 MAPK1IP1L MICU1 MIER2 MIR622 MIS12 MLLT1 MOK MON2 MORF4L1 MRGBP MRPS10 MRPS16 MSH3 MTMR6 MTRF1 MUM1 MYNN MYO10 MYO5A NBR1 NET1 NFS1 NIPBL NOP14-AS1
NPBWR2 NPTX2 NRF1 NRIP3 NSL1 NT5DC3 NTN1 NUP54 NUP58 NUP88 NXT2 OBSCN ODAD2 OXCT1 PAK1IP1 PANK2 PAOX PARG PCCB PCMT1 PCNX1 PDCD1 PDS5A PES1 PGAM1
PGK2 PIKFYVE PKD1P1 PLOD2 POLR1HASP POLR2G POLR2I POP5 PPAN PPIA PPIEL PPIG PRDM4 PRDX3 PRMT2 PROSER1 PSMD14 PTGER1 RAB3GAP2 RABIF RBBP7 REEP5 RFNG RFWD3 RGCC
RGN RMDN3 RMI1 RND3 ROM1 RPL23A RPS23 RPS27 RRP8 SAA3P SCAND1 SDHB SECISBP2 SENP3 SERPINE1 SFSWAP SGSM3 SLC12A7 SLC3A1 SLC5A4 SMARCA4 SMUG1 SNRPB2 SNTG2 SOCS7
SPATA1 SQSTM1 STAG2 STAMBP STX3 TAS2R7 TBCB TFIP11 THTPA THUMPD2 TIMP1 TMEM185B TMEM53 TNP2 TNXB TPCN1 TPT1 TRAK2 TRAPPC4 TRIOBP TRPC2 TTC31 TTLL4 TUBG2 TUFM
TXNRD1 UBAP2L UBE2A UBE2Q1 UBE4A UBN1 UBXN6 VIM WNK1 WWC1 XAB2 XPA XPO1 XRCC6 YTHDC1 ZBP1 ZDHHC13 ZFC3H1 ZFP64 ZFTRAF1 ZMYM6 ZNF318 ZNF337 ZNHIT1 ZSCAN12
